# BRD-K01436366_-666_HA1E_6.0_h_10.0_um

Organism: Homo sapiens
Source: Harmonizome dataset LINCS L1000 CMAP Signatures of Differentially Expressed Genes for Small Molecules
Set type: small molecule perturbation
Association: gene-small molecule associations by differential expression of gene following small molecule perturbation
Measurement: gene expression by L1000 assay

Increased expression (74):
1060P11.3, ADIRF, ALB, ASS1, ATF3, BAMBI, BLNK, BTG1, BTG2, BZW2, C6, CALM1, CCNG2, CD24, COL1A1, COL5A1, CTH, CYB5R1, CYP4B1, DCAF10, DEPTOR, DNAJB9, FABP4, FGFR3, FLNA,
FOXN3, GADD45B, GAS1, GC, GREM1, H1-2, H2BC12L, H2BC21, H2BC4, HERPUD1, HLA-DQA1, HLA-DQB1, IDI1, IER5, IGL, INSIG1, KCTD12, KDM3A, KLF4, LCN2, LGALS4, MAN1A1, MSMO1, MYO1B, NDRG1,
NEB, NPTX2, OGA, ORC1, PAPSS1, PELI1, PMAIP1, RGCC, RGS2, RUBCNL, SCD, SHB, SPINK1, SPTAN1, SULF1, TCF4, TDO2, THBS2, TIMP3, TOB1, TRIL, TXNIP, WIPI1, ZFP36

Decreased expression (59):
ADGRE5, ALCAM, ALDH1A1, APOD, ATF1, ATP6V0E2, AXL, B3GNT1, CALML5, CBR3, CCDC86, CCNE2, CHI3L2, CXCL14, DKK1, EDN1, EMP1, EMP3, FABP7, FOLR1, FOSL1, GLIPR1, HOXB2, HOXB7, IGF2BP3,
INTS3, JADE2, KEAP1, LPAR1, MET, MLLT11, MMP7, MOK, MT1F, NBN, NME4, NMI, OXTR, PLAC8, POLE2, PTX3, QKI, RASA1, RHOBTB3, SFRP1, SLC39A8, SLC5A6, SORBS3, SORD, STXBP2,
SYNCRIP, SYNGR1, TFPI, TFPI2, TGFBR3, TLCD3A, TM4SF1, TNFSF10, TXNDC9
